Organism: Mus musculus
Source: Enrichr library RNAseq Automatic GEO Signatures Mouse
Set type: genes differentially expressed between conditions of a GEO RNA-seq study

Up-regulated or higher (250):
Aimp2, Ptrh2, Edn3, Kif6, Zfp36, Dynlt3, Chga, Degs1, Cdh9, Atp6ap1, Zdhhc24, Fbxo6, Jmjd8, Gm10297, Dpcd, Npc2, Kcnk13, Nsun2, Rps20, Stat6, Klhdc8b, Serf2, Sdhd, Hint1, Zfp994,
Gm5641, Abracl, Gm6741, Xrcc5, Rnf208, Nkd1, Btbd10, Kxd1, Tspan6, Tubb4b, Armc3, Hpdl, Reep5, Slc25a33, St7l, Sel1l3, Ypel3, Pakap, Vstm5, Ralgds, Gsta4, Fstl1, Ngfr, Crym, Gys1,
Vwa1, Smug1, Atg9b, Sh2d4a, Gm5537, Mterf4, Mrpl36, Rad52, Tgif1, Ntpcr, Kctd5, Vrk2, Fyb2, Mmd, Gm8113, Ccdc163, Pigu, Ndor1, Galm, Gcfc2, Rad51, Alk, Cactin, Atp6v1d, Tead1,
Cpne7, Gm28042, Gm6710, Tbcb, Fuz, Ifngr2, Ryk, Gm21988, Sparc, Wfdc3, Sbds, Ccl27al, Fkbp1a, 1110065P20Rik, Slc4a7, Gfap, Slc11a1, Slc25a4, Pcdhga7, Sanbr, Gm3055, Scoc, Atp6v0c, Gde1, Eci2,
Twf2, Rtn4rl1, Gatd3a, Tssc4, Slc7a3, Ogfrl1, Id1, Actr10, Triml1, Hmbs, Coro1a, Pih1d1, Ate1, Acot7, Lxn, Sh2d1a, Mrps25, Atp5mc3, Rbis, Mpdu1, Dcst1, Shisa2, Fdxr, Ociad2, Myl12b,
Mns1, Ankrd29, Pola1, Cebpzos, Gm21992, Gadd45a, Snx1, Bdh1, Tspan17, Iffo1, Mylk, Gm10163, Cep85, Rab42, Polr2f, Me1, Nphp1, Fam234a, Gpx7, Ccn4, Ppihl, Gap43, Snca, Eif3e, Ly6e,
Eif3k, Ift70a1, Maip1, Nipal2, Pdcd6, Prdx2, Tomm7, H1f0, Dnaaf4, Isoc2b, Nnat, Gm10600, Cdk5rap1, Gm12338, Ttll8, Vegfd, Lmna, Tmem169, Arhgef26, Slc7a4, Pigc, Cipc, Slc9a9, Cept1, Mims2,
Mrps33, Uba3, Marveld2, Gpatch1, Ssna1, Aldh3a2, Tmbim4, Uchl1, Snhg16, Ppp2cb, Hsd17b10, Ccl21d, Abcc6, Sgk1, Fkbp3, Ndufv2, Dnal4, Slco1a4, Atp6v0c-ps2, Rbm4b, Noxo1, Nrarp, Rgs4, Atosb, Tekt4,
AC149090.1, Lrrc51, H2ac25, Chkb, Hsp90aa1, Mfap4, Emd, Fam149a, Erp29, Lif, Tmem9, Igip, Cln5, Rdh9, Tcaim, Ctps1, Ybx3, Ntan1, Gm10175, Tprn, Sap18b, Wdr89, Tfpt, Zkscan4, Cetn2,
Ctss, Tmem184c, Rassf5, Pdhb, Gpx3, Ccdc63, Cdc42ep2, Tmem242, Tor3a, Cog6, Fbxo2, Svbp, Trex1, Zfp580, Ggt1, Slc2a6, Slc26a4, Metrnl, Stk3, Pierce1, Idi1-ps1, Abhd17a, GM11518, Tfap4, Sgms1

Down-regulated or lower (250):
Smg7, Chd7, Apip, Ak8, Synrg, Gm1043, Dclre1b, Irs1, Rpia, Gm4332, GM43796, Flnb, Lrp4, Efcab5, Fance, Khdrbs2, Lrp1, Yae1d1, Appl2, Csmd3, Alg10, Zfp236, S1pr1, Sla2, Atp13a3,
Slc9a1, Rps12-ps3, Ryr1, Pkd1, Zfp950, Cdh12, Lcor, Epg5, Col19a1, Phip, Phc1, Slc9b2, Bptf, Scn5a, Hmbox1, Zbtb37, Anks3, Gse1, Brwd1, Ubr4, Gm12751, Lipe, Mdn1, Atrnl1, Shank1,
Plxna4, Slc16a10, Zfp937, Plcg2, Mllt6, Lrrc26, Ccdc88c, Krabd3, Amer2, Relt, Mkx, Lrp1b, 2610005L07Rik, Prox1, Oxnad1, Kcnj6, Bmper, Akap10, Vps13c, Atp5mc2, Ahctf1, Sptb, Nwd1, Pkn1, Srrm2,
Pou2f1, Arhgap20, Ank3, Mre11a, Tmem210, Lamc3, Prkdc, Rnf168, Itpr1, Camk2a, Senp7, Erbb4, GM21962, Gucy1a2, Fam117a, Rgs9, Btbd9, Tet1, Cyp4f16, Unk, Tsc2, Srcap, Il17rd, Brpf3, Fat4,
Phf2, Adam1a, Sptbn2, Nradd, Kat6a, Slc9a7, Ppfia1, Cldn34c1, Ireb2, Ankhd1, Bcl7a, Zfhx4, Rbm33, Agmo, Gm42878, Kif26b, Cdr1, Huwe1, Adam17, Cep85l, Fam163b, Phykpl, Gm21811, Ino80d, Eps8l1,
Ints1, Ptcd1, Grid2ip, Rasd2, Bod1l, Brip1, Smg1, Zbtb1, Map3k2, Tcp11l1, Ryr3, Mtcl2, Dnmt3a, Tnk2, Hipk2, Prpf4, Gpc5, Impact, Kcnk9, Ptar1, Mtcp1, Hectd4, Rere, Tmem132d, Grk5,
Larp4, Zfat, Kmt2d, Prr12, Slit3, Aff3, Gm10273, Pdyn, Afg2a, Vmn1r58, Acp2, Mindy4, Dgkh, Gm14288, Ptpn4, Antxr2, Nkain3, Heatr1, Ythdc2, Iqsec2, Agap2, Fat3, Hdx, Tyw3, Birc6,
Spg11, Esr1, Tbc1d8b, Npc1l1, Nhlh1, Dnhd1, Gm18609, Catsperg1, Dok6, Letm2, C77370, Ppargc1b, Obi1, Hcfc1, Ankrd11, Pcyt1a, Nusap1, Mtbp, Sema6d, Armc5, Asxl3, Mphosph9, Rapgef5, Kif13b, Cog1,
Ifnar1, Lyst, Mecp2, Kmt2a, Adcy1, Nox4, Cacna1h, Prrc2a, Trim39, E530001F21Rik, Cyb561d1, Brd1, Jph1, Csmd2, Bmi1, Tdrd3, Ppil2, Pcdha9, Mau2, Ankle2, Ahi1, Phc3, Clec9a, Scfd1, Prkg1,
Sntb2, Ep400, Neurl3, Cyb5d2, Ddi2, Faap100, Ryr2, Pitpnm3, Med12, Mideas, Tenm1, Fam13b, Stard9, Pakap, Nbeal2, Lct, Foxk1, Tnrc6b, Traip, Igsf9b, Crtc1, Arl5b, Aff2, Zfp442, Rps27rt

Set: Reversal Duplication Genetic Rescue GSE71229 3
Study: GSE71229
